Organism: Homo sapiens
Source: Harmonizome dataset CMAP Signatures of Differentially Expressed Genes for Small Molecules
Set type: small molecule perturbation
Association: gene-small molecule associations by differential expression of gene following small molecule perturbation
Measurement: gene expression by microarray

Increased expression (95):
- ABCA2 (ATP binding cassette subfamily A member 2)
- ABCC2 (ATP binding cassette subfamily C member 2)
- ACHE (acetylcholinesterase (Yt blood group))
- ADAMTS7 (ADAM metallopeptidase with thrombospondin type 1 motif 7)
- ADGRG1 (adhesion G protein-coupled receptor G1)
- ALDOB (aldolase, fructose-bisphosphate B)
- AMACR (alpha-methylacyl-CoA racemase)
- ARHGAP44 (Rho GTPase activating protein 44)
- ARHGDIA (Rho GDP dissociation inhibitor alpha)
- ARHGEF17 (Rho guanine nucleotide exchange factor 17)
- ATN1 (atrophin 1)
- BTF3P11 (basic transcription factor 3 pseudogene 11)
- CACNA1G (calcium voltage-gated channel subunit alpha1 G)
- CALR (calreticulin)
- CARD10 (caspase recruitment domain family member 10)
- CASP10 (caspase 10)
- CBLIF (cobalamin binding intrinsic factor)
- CCL27 (C-C motif chemokine ligand 27)
- CD22 (CD22 molecule)
- CD52 (CD52 molecule)
- CD82 (CD82 molecule)
- CDHR2 (cadherin related family member 2)
- CDK18 (cyclin dependent kinase 18)
- CFAP68 (cilia and flagella associated protein 68)
- CFAP69 (cilia and flagella associated protein 69)
- COL14A1 (collagen type XIV alpha 1 chain)
- COL8A2 (collagen type VIII alpha 2 chain)
- CRYAA (crystallin alpha A)
- CYBB (cytochrome b-245 beta chain)
- CYP2J2 (cytochrome P450 family 2 subfamily J member 2)
- DGCR8 (DGCR8 microprocessor complex subunit)
- DLC1 (DLC1 Rho GTPase activating protein)
- DLGAP4 (DLG associated protein 4)
- ESR1 (estrogen receptor 1)
- EYA1 (EYA transcriptional coactivator and phosphatase 1)
- FRMD4B (FERM domain containing 4B)
- GABRG3 (gamma-aminobutyric acid type A receptor subunit gamma3)
- GGT1 (gamma-glutamyltransferase 1)
- GNAT2 (G protein subunit alpha transducin 2)
- GPR137 (G protein-coupled receptor 137)
- GRM8 (glutamate metabotropic receptor 8)
- H1-0 (H1.0 linker histone)
- HDAC11 (histone deacetylase 11)
- HECW1 (HECT, C2 and WW domain containing E3 ubiquitin protein ligase 1)
- HS3ST2 (heparan sulfate-glucosamine 3-sulfotransferase 2)
- ICAM1 (intercellular adhesion molecule 1)
- IFFO1 (intermediate filament family orphan 1)
- INO80D (INO80 complex subunit D)
- ITGB6 (integrin subunit beta 6)
- KCND3 (potassium voltage-gated channel subfamily D member 3)
- KCNMA1 (potassium calcium-activated channel subfamily M alpha 1)
- KIF25 (kinesin family member 25)
- KLRD1 (killer cell lectin like receptor D1)
- KRT38 (keratin 38)
- LAIR1 (leukocyte associated immunoglobulin like receptor 1)
- LCOR (ligand dependent nuclear receptor corepressor)
- LILRB3 (leukocyte immunoglobulin like receptor B3)
- LRP1 (LDL receptor related protein 1)
- LSAMP (limbic system associated membrane protein)
- MAPRE3 (microtubule associated protein RP/EB family member 3)
- MCOLN3 (mucolipin TRP cation channel 3)
- MINK1 (misshapen like kinase 1)
- MUC8 (mucin 8)
- NDUFAF5 (NADH:ubiquinone oxidoreductase complex assembly factor 5)
- NEURL1 (neuralized E3 ubiquitin protein ligase 1)
- NHERF2 (NHERF family PDZ scaffold protein 2)
- NPTX1 (neuronal pentraxin 1)
- OLFM1 (olfactomedin 1)
- OSGIN2 (oxidative stress induced growth inhibitor family member 2)
- PASK (PAS domain containing serine/threonine kinase)
- PHLDA1 (pleckstrin homology like domain family A member 1)
- PICALM (phosphatidylinositol binding clathrin assembly protein)
- PKD2L2 (polycystin 2 like 2, transient receptor potential cation channel)
- PLXND1 (plexin D1)
- PTGIS (prostaglandin I2 synthase)
- PXN (paxillin)
- RAB11B (RAB11B, member RAS oncogene family)
- RAG2 (recombination activating 2)
- RPS6KA6 (ribosomal protein S6 kinase A6)
- SCN1B (sodium voltage-gated channel beta subunit 1)
- SFTPB (surfactant protein B)
- SLC22A1 (solute carrier family 22 member 1)
- SMPD2 (sphingomyelin phosphodiesterase 2)
- SPAG8 (sperm associated antigen 8)
- SPATA1 (spermatogenesis associated 1)
- SPRED2 (sprouty related EVH1 domain containing 2)
- SYDE1 (synapse defective Rho GTPase activating protein 1)
- SYNDIG1 (synapse differentiation inducing 1)
- TBCD (tubulin folding cofactor D)
- TNFSF10 (TNF superfamily member 10)
- TSKS (testis specific serine kinase substrate)
- VGF (VGF nerve growth factor inducible)
- VHL (von Hippel-Lindau tumor suppressor)
- YWHAE (tyrosine 3-monooxygenase/tryptophan 5-monooxygenase activation protein epsilon)
- ZBTB33 (zinc finger and BTB domain containing 33)

Decreased expression (100):
ABI3BP, ALPK1, ASAP1-IT1, ATAD5, CCNO, CEP295, CEP97, CNIH3, COA7, CTSF, DBF4B, DBNDD1, DCAF16, DDX31, DDX6, DENND5B, DNAJC3, EIF2S3, ENTPD3, ENTPD5, ENTPD7, ESF1, FA2H, FER, FKSG49,
GATC, GINS4, GLB1L, GPATCH2L, GPX2, GRB2, GTF2H3, GUSBP3, H1-3, H1-4, H4C3, HEMK2, IFI6, IPPK, KIAA0319L, KIRREL1, LRRC37A3, MED18, MGC12488, MIS18BP1, NDE1, NDP, NFIX, NME5, NOD1,
NUTF2, OSTF1, PGPEP1, PID1, PLEKHA2, PRKAB2, PRR14L, PRRG4, PWAR5, RABL6, RASSF8, RBBP5, RFWD3, RNF125, RPL13P5, RSRC1, SCN8A, SMAD5, SMG1, SNORA21, SPIN1, SPRYD7, SSR3, STAG3, SUZ12P1,
SYTL2, TANC2, TAOK1, TEAD1, TEDC2, TIMM50, TM7SF3, TMEM209, TRAPPC6A, TRMT2B, UBE2W, UGCG, XPNPEP3, XRCC2, ZBTB38, ZNF160, ZNF264, ZNF286A, ZNF426, ZNF652, ZNF667, ZNF668, ZNF702P, ZNF721, ZNF91

Gene list: benfotiamine-4312
